liothyronine-2984
Homo sapiens, Harmonizome dataset CMAP Signatures of Differentially Expressed Genes for Small Molecules

Set type: small molecule perturbation
Association: gene-small molecule associations by differential expression of gene following small molecule perturbation
Measurement: gene expression by microarray

Increased expression (99):
CALD1, RASSF9, DLK2, LIMD2, ADAM22, CXXC4, CYP4B1, SLC6A16, LDHC, RND1, LAMP1, TADA3, NEK11, GLRB, MED14, CD160, CXCR3, SYN3, CCDC28B, NTN1, MAGI2, SIGLEC1, AK1, NEBL, TCIM,
MET, CEACAM7, SORBS2, PLAC4, MAP2K7, SNCA, STAB1, TAPT1, RNF25, MNMIP1, CALML3, AMFR, MST1, ANKRD53, PAGE4, NOL10, HOXB3, SORT1, CRABP2, FDPS, MS4A4A, FBXW10B, TNFRSF11B, BCL2L1, NKX2-1,
ATP1B2, SLCO1B1, SEMG2, TSC2, HOXA10, KLK12, ZNF695, HUWE1, ABCC8, RRBP1, RBP4, NXPE4, ZNF137P, SSTR4, NMU, STS, SPATA2L, KHK, BRF1, ADGRE1, SPACA9, KLK2, AREG, LRP2, MOXD1,
ELL2, SLC6A20, WIZ, BMP7, PVR, TACR1, EXOG, SLCO2A1, EDDM3B, DKFZP434C153, BDNF, LAMB4, SLC9A3, FAM135A, IL22, IAPP, VCX2, PRB1, ANG, EGFR, AOC3, KCNC1, KLK5, ATP1A3

Decreased expression (99):
ACADSB, ACTR8, AGPAT3, AIM2, ALDOAP2, ARL15, ARMCX4, ASPSCR1, B3GAT3, BAG4, BSPRY, C3orf18, C6orf47, CCDC71, CDK20, CDON, CLASRP, CNN2, COPG2IT1, CRISPLD2, CST1, CTSD, CYP7B1, DDX54, DOLK,
DSPP, ENO3, EYA3, FBXL7, GABRP, GBP2, GNRH1, GTF2H4, H1-3, H2BC10, HOXC10, IBSP, IFNA14, IMPDH1, KCNK5, KCTD7, KHDRBS2, KRT12, LOC157562, LRP3, MAGEF1, MAP3K8, MAP4K2, MBNL3, MBTPS2,
METTL1, MFSD11, MMP9, MRM1, NBEAL2, NCKAP1L, NMUR1, NUBP2, OPA3, PDE6B, PDE6C, PHC1, POMZP3, PRR7, PYGB, RAC3, RGL1, RNF31, RPS6KB2, SCN10A, SERINC5, SIT1, SLC2A6, SLC3A1, SLC9A2,
SMUG1, SOX12, SPATA1, STBD1, STK16, TANC2, TBXAS1, TCTA, TCTN2, TEC, TLR8, TNFSF9, TRPV6, TSPYL2, TTLL1, VASP, WASF3, WT1-AS, XYLT2, ZC3H12A, ZC3H3, ZNF415, ZNF696, ZNF81
